Gene set: Cimetidine-100 mg/kg in CMC-Rat-Heart-3d
Species: Rattus norvegicus
Database: Enrichr library DrugMatrix
Set type: genes differentially expressed in rat or human cells and tissues after a compound
Resource: https://ntp.niehs.nih.gov/drugmatrix/

Up-regulated or higher (400):
Rhoc, Tgoln2, Zfx, Copz1, Pcbp4, Slc16a1, Ppp1cb, Eci3, LOC685548, Egln3, Mrpl18, Rgs2, Apoo, Ywhah, Fmc1, Klf4, Phldb1, Cox18, Trim63, Cox5a, Sod1, Ndufs7, Sae1, Mpst, Rrad,
Inha, Col4a1, Qki, Cisd3, Sik1, Adamts1, Calm3, Hhatl, Wsb2, Higd2a, Ndufa3, Ccdc12, Armc10, Tmem50a, Cycs, Mesd, Kdelr1, Srrm2, Srgn, Med1, Schip1, Ppp2ca, Atp5mc2, Herpud1, Lmcd1,
Ca14, Klf6, Col4a5, Uqcc2, Map4k2, Anxa5, Ptpa, Hsbp1, Depp1, Zfp36, Txnip, Ppp1ca, Rps17, Abra, Mrpl16, Cept1, Cfl1, Sparcl1, Utp3, G0s2, Cyb5b, Per1, Nr3c1, Grpel1, Fabp4,
Gpc1, Inpp5j, Plaat3, Selenop, Smurf2, Phlda1, Oxr1, Bcas2, Rpl39, Hspa8, Arid2, Dhrs7c, Pccb, Pdia3, Inpp5a, Npc2, Anxa1, Slc35f5, Acadvl, Psmb7, Ldha, Faap24, Vim, Chkb, Agrn,
Tagln2, Eif4a1, Nedd8, Ndufa5, Alad, Pecr, Mrps16, Egln1, Cavin2, Rangrf, Csde1, Ndufb8, Gdi2, Ndufv2, Pkp2, RGD1561181, Card19, Ppa1, Ccdc47, Mrpl10, Hdac5, Pnrc1, Nid2, Trappc2l, Uqcc1,
Prph, Rrp1, Chrac1, Tcea3, Mfn1, Mrps23, Hddc3, Hcfc1r1, S100a9, Ldhb, Arhgap21, Cuta, Stmn1, Dlat, Osbpl9, Acadm, Ndufa10l1, Sgta, Trim72, C1h11orf58, Cryab, Hspb8, Ets1, Cdk1, Chchd3,
Mpc1, Psmc4, Mapt, Itgb1bp2, Samm50, Sft2d1, Mcrip2, Ppif, Vps25, Pdlim3, Snw1, Hacd1, Cmbl, Usf2, Ackr3, Btbd2, Atp5pb, Pnrc2, Fos, Mif, Timm17a, Txn1, Cmpk1, Slc25a4, Pnp,
Atp5mc3, Ltap1, Rnpep, Ndufaf8, Psmd11, Mrps18b, Nrep, Ndufb7, Vegfa, Mrpl17, Atf3, Wdr83os, Sdhb, Tmem38a, Atp5f1d, Lynx1, Pgs1, Psmd2, Apln, Churc1, Mrps24, Cidea, Eif3h, Adprhl1, Srsf5,
Plin3, Flna, Tmem184b, Fhl2, Ilk, Coq7, Xirp1, Psmd5, Prdx1, LOC690109, Akr1a1, Ier2, Fgf9, Lrp1, Prdx2, Rps3a, Guk1, Mrps14, Cyp51, Coq10a, Tle5, Uqcrh, Timm8a1, Eif3g, Anapc11,
Hccs, Mavs, Mrps12, LOC120101643, Ehd2, Ngdn, Bckdk, Tmem14c, Vegfb, Hmgb2, Aqp7, C1qc, Puf60, Gfm1, Psmd3, Ndufb11, Lgals1, Tmem256, Zc3hc1, Micos10, Csrp3, Nnt, Myadm, Slc4a3, Ppp3r1,
Git2, Cmc1, C20h6orf136, Wdr12, Timm13, Pdk1, Myl3, Macrod1, Rhoa, Sgcb, Kmt5c, Bri3, Kmt5a, Oxa1l, Kgd4, Ddx27, Ctbp1, Psmb3, Mybpc3, Sirt5, Decr1, Cox6a2, Sult1c2a, Gja1, Ndufs2,
Jun, Vdac3, Fam162a, Gbe1, Marcksl1, Slc6a8, Cops9, Obscn, Prkar1a, Ntmt1, Plxnb1, Rnf7, Slc4a1ap, Enc1, Anp32a, Nlgn2, Tmem126a, Shank3, Cox7a2l, Rps15, Tpt1, Pcsk6, Lrpprc, Btg2, Alas1,
Pdlim1, Atp5mf, Nme2, Ppp1r18, Penk, Exosc4, Tubb5, Ubqln4, Vps29, Htra1, Tmem82, Fh, Calm2, Retreg1, Ccn2, Hadhb, Isyna1, Lsm14a, Mcee, Ramp2, Nme1, Mgp, Tob2, Lamtor2, Hspe1,
Ak3, Acta1, Plxnd1, Clic5, Esam, Pkdcc, Snx3, Pmvk, Hspb6, Slc25a3, Lmod2, Cpt2, Mrps9, Mrpl3, Alpk3, Rock2, Nap1l4, Klc2, Bola1, Dgat1, Mrps25, Aph1a, Smyd2, Dennd5a, Dcph1,
Rbm10, Vdac2, Tnni3, Cox17, Fkbp1a, Pdk4, Msrb1, Fam98b, Mdh2, Ndrg4, Trnt1, Bola3, Edf1, Scoc, Lamtor1, Rps10, Plpp7, Acta2, Stx4, Pde4b, Plec, Rtl8a, Cdk19, Cox7b, Lamp1,
Ccng1, Higd1b, Dnlz, Slc38a2, Cav1, Tomm22, Mtx2, Swi5, Ddx54, Dsp, Polr2c, Rexo2, Ube2v2, Trak2, Stmp1, Mrpl42, Ctla2a, Atp5po, Park7, Smtn, Hypk, Rpl32, Ostf1, Cox14, Tbca

Down-regulated or lower (200):
Sparc, Pdk2, Acadl, Nfib, Hrc, Scp2, Wdr13, Popdc2, Hrg, Atp5f1c, Col6a1, Actr10, Pgap6, Alas2, Ptp4a3, Rpl23, Dcn, Src, Hmga2, Sh3bgr, Rhot1, Fundc1, Zc3h15-ps3, Gsta2, Psma6,
Xpo7, Srpk1, Uqcrc2, Cs, Adora3, Kcnt1, Cpne3, Clns1a, Kmt2b, Ddc, Idh3g, Arl2bp, Igfbp5, Hibadh, Anapc5, Acat1, Dusp3, Cox8b, Vps51, Cpd, Banf1, Araf, Nipsnap1, Sert1, Efr3a,
Selenow, Gpx3, Rps19, Fcgrt, Hspa5, Pnpla2, Scn7a, Acsl1, Pacc1, Ankrd13c, Plpp3, Tpm2, Tcp11l2, Snrnp27, Pfdn1, Cacna2d1, Selenof, Rbpms2, Mrfap1, Bag3, Sorbs1, Ibsp, Arl6ip5, Acaa2, Palm2akap2,
Ccdc126, Stk10, Actn2, Ddx6, Snn, Dnaja2, Rps6, Mxd4, Echs1, Ivd, C1qbp, Capn15, Eln, Bckdhb, Ciao2b, Cipc, Cstb, Atp1b1, Tsen34, Gpsm1, Perp, Cdc50a, Kank1, Mrps5, Ldb3,
Rbm18, Tpd52l1, Ltbp4, Lman1, Dab2ip, Hspb7, Emc10, Lum, Dst, Rnase4, Irf2bpl, Mgat3, Trappc13, Mrps7, Pofut2, Ndufb5, Use1, Rbbp6, S100a16, Immt, Glul, Nptxr, Ldhal1, Rps11, Cavin3,
Sec23b, Rin2, Dnajc8, Mfn2, Cox10, Tspan3, Atp5mc1, Gspt1, Ap1s2, Apoe, Ube2b, Tsc22d4, Eif5, Pttg1ip, Clcn1, Clu, Amfr, Ubl3, Rpsa, Pgk1, Asic3, Ybx1, Sypl1, Rps8, Lzts2,
Daam1, Dusp7, Mier1, Isg20l1, Kcna2, Rnf10, Atg101, Pde4dip, Hand1, Pklr, Fhl1, Gabarap, Sorbs2, Polr2g, Ankmy2, Nomo1, Trim27, Akap17a, Cd74, Rpl10, Abi3bp, Cavin1, Smad5, Tacr1, Acp2,
Atp2b1, Btbd1, Tmem204, Ptpn11, Napa, Ivns1abp, Itga7, Ccnd2, Pabir1, Arhgef7, Ybx3, Tmem147, Inhbe, Tspan12, Dkk3, Nob1, Zfand6, Pitpna, Chst10, Retsat, Bzw2, Echdc2, Ddx50, Scn4a, Mef2a
